Gene list: 6hr bortezomib (part 1 of 2)
Species: Rattus norvegicus
Database: Enrichr library TG GATES 2020
Set type: genes differentially expressed in rat or human cells and tissues after a compound
Resource: https://toxico.nibiohn.go.jp/english/

Genes (5586):
Trafd1 Gzma Tlr8 Kiaa1191 Zfp280c Pbx2 Mbl1 Brd1 Ttc7a Amacr Hmgcl Dek Krtcap2 Itpka C2cd2l Map4k1 Ifrd2 Hsd17b11 Ndufb10 Ntng1 Timm8a1 Rcc2 Ramp1 Prss23 Ebag9
Gcnt3 Lmbr1 Tpm3 Wasf2 Ilf3 Rsph9 Zfp933 Slc25a10 Commd1 Ssr4 LOC684841 Acbd3 Nolc1 Akap17a Bcl3 Prrc2a Taf1c Cebpz Hdac1 Zfp874b Dus4l Atxn7 Metrnl Ubiad1 Gpt
Zc3h15 Zxdb Psmd3 Arih1 Mef2c As3mt Cyp26a1 Bloc1s6 Csgalnact2 Ccser2 ZNF346 Pno1 Mttp Krt87 Hmgn2 Akr1c14 Agfg2 Parva Adss1 Mia3 Os9 Zbtb35 Gmps Zfyve21 Hfe
Tmcc1 Msi2 Nme3 Ctu2 Srsf6 Plxnd1 Arhgdia Jund C11h21orf91 Tle1 Asf1a Ndufb8 S100a9 Coq9 Tyw3 Med27 LOC100911534 Yrdc LOC102548199 Lpar6 Tnn Ramp2 Mmgt2 Cst7 Zfp771
Pgam5 Smap2 Csrnp1 Gckr Sdha Coro7 Mgll Zfp612 Atad3a Fam193a LOC102548944 Nab1 Pinx1 Armcx4 Aldh6a1 Actr5 C1qtnf1 Foxa1 Mettl2a Osgepl1 Gin1 Dicer1 Epn2 Etv6 Cxcl10
Dmtn Agl Fam117b Spint2 Slc13a2 Nr1d1 Acot9 Gorasp1 Ostf1 Tmem231 Hook3 Sox13 Slc22a8 Ppm1h Zfp644 Irf9 Mapre1 Defb1 Cdk4 Cdc73 Snx4 Metap1 Thnsl1 Pts L3mbtl3 Eif4ebp2
Dact2 Irf6 Tfam Noc3l Cish Rbbp6 Mapk6 Pde3b Cxcl12 Dnase2 Sgsm2 Slc38a4 Ddx49 Yars2 Hspbap1 Taf4 Igfbp4 Ddx19b Casq1 Lratd2 Brd8 Bbln Eef2k Gnai3 Zfta
Fancd2 Otud7b Fmc1 Foxj2 Sco1 Rab11fip1 Xrcc5 Heatr6 Klf6 Slu7 Jade1 Slc12a7 Fem1b Dusp5 Trmt1l Slc38a3 Ptrh1 Vezt Cdca3 Pafah1b1 Cebpg Nudt14 Isoc2b Serf2 Chek2
Fam110b Crbn Tspan12 Emid1 Aldh9a1 Sult1e1 Ppme1 Ppp6r2 Pfdn2 Plekhf1 Pik3r4 Zfp513 Mturn Gadd45gip1 Gtpbp10 Mdm2 Cpsf7 Cldnd1 Uap1l1 Smarcc1 Gpatch4 Ajuba Acad9 Cdc26 Fyb1
Clcf1 Xrn2 Cul1 Ide Csnk1d Extl2 Snapc3 Ghrl Naa16 Nucb1 Nucb2 Brox Slc25a29 Ndrg2 Taok3 Cdkn2aip Cbr4 Rcor3 Nxt2 Cyth2 Alg5 Sh3bgrl3 Ddx20 Mtf1 Kcnj8
Zfp385a Wasl Aplp2 Srbd1 Siva1 Hdac11 Zfp142 Mrps5 Rabl2 Nectin1 Psmd2 Ghitm Crot Rnf144b Pced1b C1S1 Cables1 Snapc5 Aebp2 Arfgap1 Chpt1 Tbrg4 Pira2 Nr1i2 Shc4
Zmiz2 Acsf2 Ca8 Sys1 Shmt2 Gsta4 Ubtf SCPRO2 Trmt6 Acly Bmyc Pi4ka Zbtb34 Sdc2 Nras Sp140 Smyd4 Fam171a1 Fastkd5 Stat5b Lgr4 Orc4 Fnip1 Tmem106c Diablo
Aif1 Acox2 Mtx1 Rfc1 Rdm1 Rarb Nlrc5 Zdhhc7 Cilk1 Cdca4 Golph3l Man2b1 Snrpa1 Tprn Wac Lrat Adnp Edem1 Emg1 Jun Cyp2j3 Spata7 Zmym1 Dpy30 LOC501038 Smad1
Dsc2 Nedd9 Pde12 Map3k4 Nop16 Mcur1 Amn1 Tpr Adamts1 Stk11ip Ppp4r1 Tpi1 Pcsk6 Sdf2l1 Ambra1 Cd81 Ctc1 Acp5 Papss1 Limd1 Lmcd1 Tinagl1 Fgfr3 Ercc5 Rnf25 Qtrt1
Abce1 Hace1 Clpx Xkr8 Arrb1 Ndufb2 Tlcd4 Ankrd46 Cdkl5 Tnfrsf21 Rabepk Kcnj15 Cidea Lix1l Hnrnpdl Mier1 Ttc4 LOC102546572 Smco4 Ubap1 Mycbp Uhrf2 Sec14l2 Mab21l3 Mast2
Krcc1 Slc35e3 Rxrg Rchy1 Nploc4 C1h19orf33 Pdha1 Cxhxorf38 Clptm1l Eif3l Cmtm6 Clec4a1 Kif22 Psma4 Cry2 Zmym6 Tcp1 Stab1 Kdm1a Stab2 Rogdi Entpd4 Ap3m1 Cyp2d4 Wdtc1
Rnf152 Crip1 Erp29 Pdcd2 Prmt2ip Fam110a LOC100911806 Hyi Dpy19l3 Lgals2 Acacb Txndc17 Slc46a1 Zup1 Polr1g Tspyl4 Sirt4 Rab38 Lipa Arhgap17 Drgx Plau Slc1a2 Ttpal Zfp384
Crcp Pcca Atf6 Podxl2 Nek7 Pde7a Lrrc40 Map1b Nadsyn1 Eri2 Snx17 Ndufv3 Dpt Arl6 Arhgap39 Cep78 C8h15orf61 Tmem123 Zfp772 Adgrb1 Snx24 Ttc39b Alkbh7 Cdc42ep3 Noa1
Bola1 Me1 Ubr4 Stx3 Dennd2d Gcdh Ube2h Immp1l Tgfa Itpr2 Nol11 Aida Armc7 Nrip1 Clec1b PGAME1 Nutf2 Rcan2 Lgals9 Qprt Hdac2 Nfia Pfkl Yipf2 Ankrd42
Apoa2 Bckdhb Kif20a Npffr2 Aff4 Actg1 Ubxn8 LOC102557498 Mbnl2 Stard10 Extl1 Ift52 Arhgap9 Krr1 Prpf4b Slc22a25 Xpa Trim65 Irf2bpl Epm2aip1 Riox1 Cfdp1 Rrp8 Aldob Mllt3
Il15 Eif3g Prelp LOC102549726 Cpt2 Tmem179b Cd22 Raph1 Yaf2 Cul3 Nob1 Ccm2l Tmem106b Ubp1 Ubqln4 Foxk2 Bet1l A26C2 Cltb C1h19orf48 Ddt Gphra Wwc1 Tesk1 Otud4
Fam76b Tmed3 Ypel3 Hmbs LOC102550246 Zfp692 Fev Ldha Cdk1 Phlda1 Rig1 Zmym4 Ube2m Hsf1 Entpd5 St8sia3 Rbm26 Jak3 Il1rl1 Ep400 Vangl1 Lyst Zfp318 Abcd3 Fmo2 Tpcn2
Ccdc120 LOC100912167 Timp1 Nr2f2 Mif Nprl3 Cmpk2 Plpp1 Slc25a24 Usp2 Oxld1 Ttll7 Ddost Ganab Pnrc2 Ephb4 Ap1ar Focad Cyld Bnip2 Nxt1 Myo1d Erlec1 Rnf5 Rbp1
Zwint Plrg1 Gpr146 Pfkfb1 Acat2 Sdf4 Sigirr Tmem64 Ythdf2 Chd3 Dtd2 Ptpn18 Eif5a Nupr2 Rnf138 Rsrc1 Pnpla3 Exosc7 Fitm2 Utp14a Frrs1 Taok1 Ttc23 Coq7 Kat2a
Ncoa6 Nadk2 Cask Grb7 Prdx4 C13h1orf115 Cks1b Sbno2 Camsap2 Rae1 Ablim3 Lgals3 Tmem216 Dot1l Rbms1 Pigp Pdlim2 Sft2d2 Sdcbp Cyp2f4 Mrto4 Sos2 Ubac2 Sec63 Rnf103
Acap3 Abcb8 Slc6a8 Rnps1 Paxbp1 CAT4 Trim14 Dnajc19 Dtnb Tirap Itgb5 Cyp3a23-3a1 Mios Nek3 Akirin2 Cdca5l1 Flot1 Cct8 C15h14orf93 Plekhm1 Ccm2 Gid8 St3gal2 Mtmr4 Eif2b4
Rnf128 Prr13 Tram1 Usp25 Nadk Rbm27 Dact3 Asb8 Lhx2 Basp1 Gtf2h1 Snrpd3 Acadsb Fxyd1 Tafa4 Plpp4 Rab22a Uba3 Itpkc Pja2 Cipc Rrp1b Mecr Macir Abcf2
Sart3 Lzts3 Acat1 Psenen Patl1 Siae Prrc2c Hspa4 Zfp618 Upf3b Selenow Cwc27 Nck2 Pacsin2 Fbxl14 Fam135a Efna5 Gpsm3 Arpc5 Il2rb Pfkfb3 Cd68 Hyal3 Rida Hnf4a
Cic Atoh8 Aldh1b1 Pex3 Hdhd3 Kctd20 Ppp2r3a Gatad2a Spop Chpf Cdk9 H2AW Tns2 Fbxo30 Tsen15 Slc28a2 Gpn1 Zcchc3 Herc3 Pex7 Lsm10 Bphl Dad1 Fam120b Txnrd2
Ascc2 Akap7 Ssu72 Mettl15 Atp9a Prmt3 Wfdc1 Flot2 Mettl26 Popdc2 Engase Ngdn Id4 Nudt1 Gosr1 Pcbp2 Fbxl4 Rarres1 Snupn Cyb561d1 Irag2 Ash2l Esd Mto1 Lrrc41
Ago2 Spice1 Adprh Sptan1 Gsap Ipo7 Telo2 Iyd LOC102546784 Zfand3 Dnajb1 Eid1 Rragc Phtf1 Sult1c3 Hao2 Bambi Nmral1 Dnph1 Pnpo Sod3 Chmp2a Anp32b Mgam Znhit6
Hdac6 Evl Cxcl16 Cnksr3 Slc9a6 Cdk2ap2 Siglecf Aldh3a2 Pes1 Rad18 Lrp11 Sap30bp LOC102546432 Mecp2 Csnk1a1 Pon3 Fam124a Eif3i Mmadhc Fam227a Prcp Edf1 Tlk1 Cyp2u1 Awat1
Ece1 Veph1 Elp6 Gsdmd Thap4 Icmt Tmsb4x Iqgap1 Gmcl1 Lgmn Hip1r Mpdz Pbdc1 Ssr1 Pla2g4a Epc1 Lrp8 Rnf13 Thnsl2 LOC102555377 Rdh13 Znrf1 Terf2ip Sox18 Szrd1
Rtp3 Col18a1 Atp5f1d Paox Nle1 Ggta1 Mier3 Tut1 Eif3a Taf1b LOC102554695 Ak4 Iscu Epb41 Gas6 Stimate Ccdc6 Utp3 Rpl34 Jpt1 Vps4a Ppif Fbxo28 AKR7A5 Camlg
Tstd3 Pgap2 Fgd5 Ddhd2 Bdp1 Trappc11 Bicd2 Gls2 Gls Cxcl2 Pop7 Cacna1f Msra Arhgef28 Socs5 Kynu Pycr2 Ctdp1 Tmem184b Tmem144 Tm9sf3 Psd4 Ackr5 Zfp322a Pgpep1 Abca5
Gstm7 Parpbp Psmd14 Ubxn2a Pdlim1 Ppp2r2a Cdc25a Fpgt PRDX2-PS2 Nsdhl Vcan Mlxipl Ccdc25 Enpp2 Sub1 Tex264 Lin37 Ptges3l1 Kiaa0586 Clybl Mboat1 Cd69 Mrpl39 Ndrg1 Dis3l2
Ppt1 Polg Tspan6 Ndufa11 Igf2r Slc29a1 Copg1 Klhl36 Kat5 Slc25a33 Ssx2ip Arl6ip1 Mtrf1l Zbtb43 Med7 Cldn3 Ppp1r3b Lbhd2 Prox1 Gstk1 Sec22a Acads Mkln1 Pctp Decr1
Zfp777 Sirt2 Rac1 Dhx8 Iqgap2 GM20498 Homer2 Gfra3 CBM2 Dhtkd1 Zfp148 Zfp622 Lmna Tmem79 Hspa4l Tmem258 Actr6 Rapgef4 Flvcr2 Nmt2 GM14744 Inhba Dym Fh Stip1
Helq Rpp30 Nsun5 Alkbh3 Ahcy Eif2s1 Rpl7 Unc5cl Serpinf2 Rpn1 Spire1 Ywhah Atp2a2 Rraga Perp Mgat4b Zfr Ddx3x Idh3g Heatr5b Snapc2 Slc33a1 Map2k1 Rab5a Xpo4
Bub1 Tfdp2 Txnip LOC100361067 Rarres2 Nup153 Lrp1 Zfas1 Msrb3 Dcun1d5 Slc9d1 LOC100910237 Galk1 Unc93b1 Rbsn Sars1 Ddx27 Nnt Klc1 Dohh St6galnac4 Cggbp1 Bcas3 Gfpt2 Trmt44
Ufsp2 Scrn2 Plekhg3 Nsa2 Dnajc21 Tspan13 Zdhhc4 Utp11 Ppm1g Aldh18a1 Gtpbp2 Bhmt2 Atl2 Daam1 Stx2 Zfp467 Stra6l Klhl25 Cstf1 Nudt6 Mars1 Sorbs1 Kif13a Chmp1b Nr3c1
Agrn Shb Pdcd10 Dcxr Riok3 Lin54 Fmo4 Ahcyl2 Ppid Psmc4 Prpf40b Bspry Rab3ip Hsdl1 Nufip2 Nop53 LOC102546766 Rasgef1b Rif1 Irs2 Gar1 Actmap Zfp668 Ppp2cb Utp6
Tnrc6b Oas1a Angptl3 Sppl2a Vasn Clic4 E2f4 Cox7b Rab8a Smim24 Tp53i13 St6galnac6 Klf12 Mx2 Itgav Plekhf2 Mmgt1 Trmt2a Spns2 Per3 Fbxl6 Scoc Rbpms2 Lrg1 Etfa
Il1b Sult1b1 Slc13a3 Ier5 Ppcdc Dnpep Tmem176a Mblac1 Nop58 Agps Endod1 Ndufb7 Batf2 Mmp12 Usp9x Bcl6 Zbtb45 Srsf1 Pole Plpp2 Rfxap Rab20 Pcyox1 Dcun1d4 Fsd1l
Wiz Phtf2 Gopc Pcmtd1 Mmaa Twnk Pfdn4 Tollip Ndufc2 Cfl2 Eef1akmt2 Elf1 Cct2 Bbs9 Tcf12 C8h11orf71 Ints2 Fzd4 Alg14 Cfap410 Ccdc159 Vps28 Abt1 Chchd7 Rhbdd1
Dip2c Azin2 Homer3 Atf5 Tmub2 Myl9 Alkbh5 Chmp3 Cdr2 Lifr Rab11fip5 Prorp R3hdm1 Rdh11 Trappc4 Rnd2 Mgat1 Cdc42 Cct5 Ttc32 Rbm34 Map2k2 Orai3 Rad23b Akr1c3
Asgr1 Tdg Sec24c Arl8a Fkrp Tnfaip2 Pdcd11 Hsd17b6 Dhrs7 Ripk3 Glt8d1 Gdap2 Arl4a Phlda3 Slc25a11 Hadhb Slc30a9 Smtn FVIS1 Zfp420 Arih2 Rmdn2 Plbd1 Mlycd Klf15
Dhx37 Zfp362 Stn1 Asxl1 Irs3 Riok1 Tmem59 Zfand2b Prxl2b Aqp1 Tap1 Cd47 Nup54 Suclg1 Mrps33 Casp7 Prlr Idh1 Dspp Pip5k1c Tbc1d15 Ccdc28b Tradd Nudt18 Ube3al1
Mcl1 Mrps21 Mnd1 Thra Dars2 Ltbp4 Ltc4s Nol8 Dusp8 Scand1 Abcc9 Pilra Cdc16 Agfg1 Cdk7 Spon2 Vps9d1 Slc4a4 Dync1i2 Rasgrp2 Slc25a5 Sh3pxd2b Vps37b Angptl6 Mtus1
Mrpl4 Stk4 G3bp1 Ggcx Mindy3 Aimp1 Zfand1 Tra2a Gla Prkrip1 Ccnd3 GM7935 Med9 Fbxo21 Lemd3 Plgrkt Bsdc1 Tmco4 Cnpy2 Ankrd17 Nudt5 Myo5b Cops5 Polr3e Tm7sf3
Dnajc9 Apool Zfp609 Lto1 Pnrc1 Pecr Pros1 Vamp5 U2surp Gnas Zfp180 Mrpl15 Gorab Nfkb1 Fabp1 Slc44a1 Zfp282 Man1a2 Rfc5 Tm2d2 Bad Slc39a10 Apoa5 Rhoc Mex3d
Mrpl12 Fastkd3 LOC257650 Mlc1 Smim19 Astn1 Ldb2 Tnik Top1 Fbxo45 Mis12 Zfp335 Ralgapa1 Cyb561 Bckdha Psmg1 Slc40a1 Rab23 Lepr Pet100 Myo1b Tubb6 Ildr2 Fcgr3a Cyb5r3
Plin2 Commd2 Vasp Frs2 Agtr1a Ei24 Cwc22 Dennd2c Dglucy Ttc17 Tmem126b Plxnb2 Naa35 Ttyh3 Tpgs1 Gtf2i Zfp455l1 Atpaf1 Pxylp1 Fkbpl Dlgap4 Stap2 Pcbp3 Tmem50b Rbm17
Psmc2 Dcaf10 Mecom Vill Afg1l Ap1g1 Acss2 Tmem238 Nags Rassf1 Adamts4 Emc8 Xpo7 Bsg Ankrd10 Pabpc1 Pycr3 Adra1b Cenpm Mthfr Mbnl1 Il1a Arhgef7 Aff1 Gypc
Slc7a6os Mettl8 Cbx8 Abcf3 Adprm Naa40 Tob1 Pprc1 Tcf7l1 Ctf1 Nabp2 Akap11 Gemin5 Zranb2 Pgap3 Cars2 Rad23a Pabpc4 Spata13 Blvra Naga Ptprs Fabp5 MFAP1B Aptx
Ube4a Zbtb20 Fzd1 Cyp7a1 Clec14a Usp13 Cyp4b1 Pigy Onecut1 Dnase1l3 Slc37a1 Ralgapb Zbtb49 Gnat3 H6pd Acer3 Fah Abhd14a Pald1 Sugp1 Nipbl Supt20h Acvr1 Nacc2 Pdrg1
Zfp775 Tbcd Klf3 Vav2 Papolg Micu1 Pelo Pspc1 Asns Usp3 Serinc5 Prpf38a Pias3 Kcnk5 Setd1b Lect2 Cog3 Nmt1 Gucy2c Ptrh2 Gldc Golph3 C8g Haus6 Smg7
Akap10 Vps26b Rpl23 Zcchc24 Patz1 Stk40 Med15 Nup98 C1h9orf40 Commd7 Pabpn1 Serpinb9 Nudt4 Ppwd1 Scaf4 Cyp8b1 Smlr1 Smyd2 Pelp1 Jup C19h19orf53 Scarb1 Eif4ebp1 Rin2 Usp8
Atosb Mgme1 Msh3 LOC120093628 Tbk1 Syne1 Castor2 Procr Vnn1 Crebzf Rnh1 Fads1 Meis1 Uqcr10 Dynlt3 Scaf11 Peli2 RNASET2A Bmal1 Skic2 Rtca Fkbp9 Fdft1 AK3L2-PS Bnip3
Scmh1 Cetn2 Rdx Plxnc1 Ankrd40 Xpnpep2 Elf2 Arl5a Serpina11 Tp53rka Kti12 Atg13 Slc35d2 Shank2 Itgb1bp1 Il34 Mcts2 Tnrc18 Ap3s2 Hint3 Mbnl3 Lrrc59 Map2k6 Fgf1 Arhgap26
Eif2ak1 Fbp1 Nrf1 Rab11fip4 Atrx Hsd17b4 Hspa5 Ppp1cb Itgb1 Smurf1 Tmem259 Id2 Tspan15 Wdr75 Psd3 Exosc2 Aga Sv2b Mmut Cgnl1 RPL31-PS25 Khnyn Mthfsd Vps13b Abi1
Rnf10 Fads2 Slain2 Ikbkb Slc25a44 Gdf15 Ino80e Eif3m Rsbn1 Slc25a21 Washc4 Nfil3 Tmem39a Pmm2 Vegfb Vegfa Sf1 Ecpas Cep15 Atg14 Acsm2 Pcmtd2 Ubap2 Tpm4 Gne
Bclaf3 Pde6d Ccnf Slc26a1 Adtrp Fkbp8 Slc67a2 Dync2h1 Glb1 Rmc1 Arl2 Vmac Btbd6 Dnase1l1 Rasd1 Ikbip Zxdc Hint2 Rcbtb2 Impact Atg16l1 Gusb Gmppb Cldn10 Map3k14
Ncald Gart Sesn2 Suv39h2 Fgfr4 Cdip1 Slc29a3 Nr1i3 Shld2 Sult2b1 Wdr48 Fubp3 Ppp2ca Apobec1 Phgdh Psmd7 Arl6ip5 GM50478 Ndufs2 Zdhhc13 Rnf217 Srpk2 Tcea3 Txnl4b Hcfc2
Mphosph8 Tmem204 Nfya Ccdc149 Selenot Kiaa0040 Cfi Sema3c Coasy Nln Ddx31 Fam174c Ccdc9b Cops2 Slc22a17 Riok2 Trappc6a Emcn Scamp3 Cdh16 Med11 Retreg2 Dynll2 Smc5 Zfp275
Phkb Tvp23b Coa7 Parp12 Mrpl17 Rcsd1 Slc25a13 Prps1 Msn Abhd1 Urod Ints4 Tceal8 Desi2 Slc26a6 Cpb1 Eef1g Washc3 Psen1 Bud13 Snf8 Tfpt Abcb10 LOC102556004 Wbp4
Tefm Cep250 Smoc1 Hscb Ptprk Creb3 Fktn Fbxo5 Nectin3 H1f0 Dnttip1 GM10125 Mcfd2 Ppil4 Smim14 Kcnj14 Itga7 Gba2 Prmt9 Sugt1 Siah1 Col4a5 Prkd3 Cbx2 Lmnb1
Ywhaq-ps1 Vps41 Naa20 Tgs1 Rbm6 Ift70b Slc35a1 Zfp267 Olr1 Ndufs3 Rsl24d1 Eva1a Faxdc2 Large2 Inhbc Gata4 Polr1a Mccc1 Sptbn1 Hao1 Chd1 Scaf1 Atxn10 Mcrip2 LOC102549264
Rabgap1 Zfp445 Obi1 Mapkapk3 Prdm2 Galm Mcrs1 Mocs2 Fbxl20 Itgax Eif4g3 Enpp5 Znhit3 Klhl8 Atp11c Glod4 Mtfmt Naprt Rgl2 Sat2 Agmat Auh Slco1b2 Ube2g2 Gtpbp4 Nipsnap2
Ssbp2 Ipo5 Ensa Mrps17 Smpdl3a Myorg BCL2A1A Eif1ax Spp1 Cd99l2 RGD1308143 Camta2 Zcchc10 Btaf1 Gga2 Timm22 Idi1 Foxn3 Mrpl57 Mavs Ss18 Pdcd6 Mylk Bche Smap1
Mettl17 Senp2 Armc8 Rabgef1 Rab12 Zcchc14 Wipi1 Pepd Usp33 Socs6 Gucy1b2 Enpp1 Nop2 Trmt10b Gamt Setd4 Sephs2 Ing1 Ndufa8 Cyp4a3 Rffl Tmem260 Mier2 Phyhd1 Psmb4
LOC100912041 C20h6orf89 Rtn4rl1 Atf3 Sprr1a Add3 Nabp1 Giot1 Ddit4 Fnbp4 Gch1 Slc35e1 Cks2 Pea15 Patj Dcaf11 C1h10orf88 Copg2 Magohb Gulp1 Whamm Sdc1 Lyrm9 Unkl Inpp4b
Snrnp25 Lrp3 Sox7 Neil1 Tti2 Tmem51 Cd276 Plekho1 Dnajc11 Rbmxl1 Ripk2 Cct4 Afap1l1 Slc16a13 Kpna6 Rfc4 Trim23 Degs1 Med13 Copa Tmem143 Clec10a Dbi Tbc1d7 Tiprl
Il36b Sfxn5 Ech1 Xiap Tm2d3 Sarnp Polr3a Zfp697 Get1 Fkbp5 Ttc36 Ppp1r15b Wdr26 Krit1 Eif3b Bud23 LOC100912002 Cant1 Gpcpd1 Mex3c Arfgef1 Slc39a3 Snrpa Slc50a1 Ppan
Clec4f Kat2b Fabp7 Pip4k2b Bysl Cdc37l1 Btg3 Rnd3 Nfyb Nudt2 Mvk Lipe Tspan33 Ptpdc1 Ceacam1 Nfkbia Gulo Foxred1 Ttll1 Ppp1r2 Serpina7 Mafk Puf60 Dnmbp Tmem63a
Etfb Ugt2b1 Ktn1 Elovl6 Timp3 Tmem47 Cyp4f4 Lrch1 Cdkl2 Kcnk10 Sertad3 Bahd1 Klrg1 Yes1 Usp19 Abhd15 Eif4a3 Ints6 Atp5if1 Mcm3ap Hgs Slc7a2 Gpr107 Prkab1 Irak1bp1
Hsd17b7 Dpp8 Ncoa4 Cul5 Abhd4 LOC100912031 Lman1 Cobll1 Bzw2 Fastk Cars1 Washc2c C1qa Serpind1 Arhgap21 Nsfl1c Stx12 Heatr3 Taf1d Grb2 Bscl2 Fgr Hspb1 Rab9a Nme7
Snx21 S100a16 Sbk1 Eif1a Kmt5c Tfb2m Dnajb5 Tnpo3 Bmf Stk17b Chfr Mrpl16 Slc68a1 Tgif1 Slc66a1 Odc1 Fiz1 Il18bp Clu Cnot11 Cavin2 Tmem223 NAIP3 Dpy19l1 Pyroxd2
Gga3 Mdm4 Srpk1 Agtrap Nudt16 Atl3 Pygl Itpr1 C9orf72 Tax1bp1 Plekha5 Tmco6 Anapc13 Baiap2 Ago1 PRSS43 Fkbp11 Sigmar1 Abl2 Aplnr Tbl3 Ids Trak1 Mims1 Ccl4
Ccng1 Habp4 Rab4a Timm44 Polb Sult2a6 Colgalt1 RGD1559600 Sdsl Smtnl2 Fbxl12 Oaz2 Parp2 B3galnt1 Tead1 Utp23 Gbp2 Golt1a Tp53i11 Vdac2 Ipo11 Adipor2 Cdc42ep1 Klf5 Ube2l6
Sox17 Bag2 Nup210 Hspb6 Phldb2 Lsg1 Neurl2 Pias2 Cct3 Mrps18b Kpna3 Ndst2 SUPT6 Cux1 Fam98b-ps1 Rybp Dctn4 Phlda2 Kdm5a Rfx3 Rps6kb1 Ncoa1 Fabp3 Mrps7 Chpf2
Ilf2 Dazap2 Pdhb Sardh Tsc22d1 Grpr Scrn1 Rnf167 Reps1 Mid2 Epc2 Poteml2 Zdhhc9 Utp15 Hivep2 Hivep1 Acot13 LOC102551473 TMEM170 Cnnm3 Kdm6b Coq6 Pcp4l1 Cfap126 Vamp8
Ccdc167 Rap1a Ube2d3 Pde4b Masp2 Atp13a5 Ddx18 Ddx21 Dnajc12 Zfpm1 Xpot Atp2c1 Esm1 Isoc2a Atp5po Ccl22 Herc6 Mrps24 Thtpa Rhobtb1 RAB11B-PS1 Tmem53 Mvp Cd55 Acp1
Tlnrd1 N4bp2 Arl2bp Brd3 Vac14 Nt5e Lmo4 Ogfod3 Zzef1 Arf5 Tssc4 Hdgfl3 Nvl Tubg1 Mrm3 Nr3c2 Serpina3m Ndufa6 Psmc5 Exoc3l2 Rnase12 Nup58 Tmtc3 Prcc Csrp2
Il33 Pon2 Bdh1 Fbxl5 Ncoa3 Trmt1 C1h11orf24 Abca3 Rgs2 Osgin2 Llgl2 Psmd6 Tpst1 Mllt1 Ist1 Pck1 Eaf1 Zmpste24 Fech Urm1 C8h11orf65 Ttll10 Dpm1 Coq10a Nsun2
Zfp764l1 Gsr Adi1 Mettl23 Eif2a Med13l Rpl4 Tmem86a Brcc3-ps7 Sirt3 Galnt2 Lrrc20 Ube2k Dock6 Rassf8 Insig2 Lrif1 Nsun4 Nat8f5 Chm Eef1d Piga Ccnb2 Ptms Maf1
Abcg5 Slc7a1 Otud6b Cdkn1a Hps1 Ccndbp1 Wapl L3mbtl2 Cyp2t1 Timmdc1 Capn2 SUPT16 Polr2j Usp10 Dst Trmt5 H2bc21 Ptpn2 Atp8a1 ZNF638 Snrpb Hspb8 Dedd2 Cast Dhcr7
LOC102550606 Ndrg4 Sesn1 Tnfaip8 Tmem203 AY036118 Exosc1 B4galt1 Fggy Kdm1b Ugt2b34 Fndc3b Sf3a1 Golim4 Tsc22d3 Trhde Ptbp1 Psma1 Srp68 Acadl Dtymk Ripk4 Pex5 Hagh Yy1
Foxo4 Mphosph6 Rsad2 Rnf181 Polr2g Snx25 Gprc5c Mthfd2l Pcmt1 C4bpa Gstcd Psmc1 Cops7a Pde4dip Irf3 Glis2 Slco1a1 Il7 Mga Ints7 Anxa2 Exosc9 Nfu1 Foxp1 Ap1s1
Tatdn2 Edem2 Pptc7 Ndufa3 Aldh1a1 Mtmr10 Casp4 Grwd1 Nfe2 Pacsin3 Polr1h GM9833 Plekhb1 Polr2c Ybx3 Crebrf Eif2b1 Pcnx1 Ube2j1 Prkcb C1qc Cited2 Dnajc7 Tmem176b Serpine2
Abcf1 Ttc1 Zfp219 Aifm1 Corin Dab2ip Qdpr Aspdh Hmgcs1 Smad7 Rrp15 Yju2b Sec24d Fam8a1 Txn1 Tmem222 Rbm33 Ctsc Zfp688 C1qb Slc39a4 Prcd Nat8 Icam2 Adarb1
Gpx1 Spata24 Dock8 Zc3h6 Smim30l1 Gtf2f1 Wsb1 Tgm2 Amigo3 Myo7b Sec24b Fetub Arsg Gatm Cacybp Acadm Fig4 Tead2 Uqcc6 Prkag1 Slc22a18 Sil1 Pxmp4 Proser2 Gstp1
Fxr1 Senp6 Zfp729 Rassf3 Prkcd Tfpi Isy1 Rab6a Tfap4 Coil Ssna1 Fgfr1op2 Sord Xdh Zzz3 Timp2 Wipf1 Dusp19 Mlh3 Acad11 Minpp1 Fhip1b Cops9 Fcna LOC102549303 Rab40b
Jak2 Cyria P2ry1 Arid5a Pggt1b Pter Amt ZMIZ1OS1 Gpatch8 Pex10 Gpt2 Vcf1 MEMO1P1 Antxr2 Zbtb8os C7h8orf82 Fam110c Gna12 Erap1 Junb Setd2 Rbm8a Prkcz Map3k12 Trit1
Ptgr3 Rasal2 Sri Zswim4 Atrnl1 Papola Togaram1 Actr1a Ndufb5 Rc3h1 Prkaa1 Pnp Pgm1 Phf3 Swt1 Casp2 Ect2 Ccdc137 Sidt2 Atp5f1a Slc20a1 Wdr46 Arl13b Rita1 Anp32a
Taf6l Psip1 Ccdc80 Spcs2 Grb10 Eloa Qpctl Bckdk Hacd2 Zbtb5 Ciao2b Nfkbib Aopep Acyp1 Cdk5rap3 Mef2d Pik3ap1 Gbe1 Rnaseh2c Borcs8 Tcirg1 LOC100912606 Adh1c Nt5c3b Hs6st1
Usp18 Clasp1 Zmynd19 Pdap1 Kansl3 P4ha2 Zdhhc23 Nrg1 Tmem97 Ddx52 Tnfrsf17 Nampt Fam149a Ift80 Xrcc6 Sdc4 Zfx Akt1s1 Arhgef26 Phf7 Scaf8 Tars3 Lcat Zc3hc1 Tpcn1
Stbd1 Ogdh Itga6 Nol6 Tbl1x Gngt2 Npc2 Pwwp3b Cc2d1b C3h9orf50 Abca8a Senp3 Med31 Wdr11 Gatd3a Igfbp7 Ppil1 Rnf39 Lnpk Vrk3 Ccdc174 Tcea1l1 Dhrs1 LOC102554883 Socs3
Grb14 Adprs Zfp639 Ccpg1 Anapc16 Pals1 Sumf2 Abi3 Decr2 Stard4 Slc10a3 Kif21a Haus4 Tm7sf2 Mau2 Wdr44 C12h12orf76 Nup43 Tbc1d1 Ngrn Pomgnt1 Itm2b Rexo1 Papss2 Ssr3
Ly6e Ulk1 Cenpw Adamts7 Rcbtb1 N4bp2l2 Zfp36l2 Arpin Mrps12 Prelid2 Dcph1 Usp15 Smad3 Rab5if Rab34 Xrn1 Cdk20 Acsl3 Eif2s2 Sptbn2 Sdad1 Bet1 Rpl12 Calcb Plek2
Trim41 Agmo Ugt2a1 Rgs3 Ppp1r21 Uimc1 Tgfbi Cnot2 Rab27a Actl6a Nek9 Dnajc4 Accs Tm6sf1 Fgfr2 Aco1 Eci2 Uroc1 Cdk17 Slc35b4 Gpam Mlf2 Cnpy4 Mtmr12 C10h1orf35
Slc17a4 Vapa Btbd10 Akr1c19 Cgrrf1 Atp5me Rars2 Cmip Grk2 Tmem245 Prr3 Smad6 Tle4 Ehd4 Stx4 Kif5b Gpr19 Tppp Fam222b Ift57 Ubtd2 Tmed5 Hycc2 Znhit1 Eif4b
Rft1 Rnls Man1a1 LOC102547700 Mdn1 Trib3 Iars2 Aloxe3 Rasl10a Amz2 Trim27 Brk1 Exd2 Kctd15 Plp1 Snx10 Cybb Shoc2 Nfkb2 Arhgap6 Ptprz1 Dut Scly Ampd2 Fchsd2
Lrp6 Smad4 R3hcc1l Ptges3 Simc1 Tmem185b Traf2 Ptgs1 Ifi27l2a Dhx38 Cyb5b Tcf21 Srgap2 Dstl1 ZFP133-PS Csk Ddb2 Naa60 Shroom3 Ankmy2 Irf1 Odf2 Abcb6 Cyb5r4 Ywhag
Bcl10 Uqcc1 Hebp1 Heatr4 Psmd5 Oaf Sdcbp2 Tpm2 Rnf115 Ehd3 Oxa1l Ifitm2 Slc2a1 Ccdc85c Nars1 Ddc Pex39 Pkdcc Anpep Erbb3 Paip2 Gadd45a Cyp39a1 Rabep2 Fcgrt
Ppcs Slc38a9 Josd2 Zfp68 Blm Utp25 Cox14 Rhbdf2 Dnm1l Zfyve26 Pqbp1 Slc31a1 Dennd2a Apbb2 Naa15 Ccdc77 Aplf Ctsl Rnaseh2a Pycard Dpf2 Atxn7l1 Ncf4 Mmp19 Tomm70
Mrpl19 Nop14 Ppp1r12a Dnajc30 Aqp5 DENN2B Ube2g1 Dapk3 Emc9 LOC102547242 Hacd1 Dpp4 LOC100912449 Tor1aip2 Smim8 Fars2 Lrrn3 Cadm1 Rab17 Tfrc Mylip Krt18 Myo18a Afg2b Cdkl4
Ndel1 Gys2 Plaur Rcan1 Cyp4f6 Tbc1d25 Ttc9c Afg3l2 Smim7 Zfp655 Aifm2 Slc30a7 Cdkn1c Klhl22 Suco Sh3bp4 Usp42 Psmg3 Ccl9 Gipc3 Sbno1 Hnrnpd LOC108449882 Gprasp3 Zyg11b
Serbp1 Acbd4 Tnfaip1 Pdp2 Hnrnph1 Dpyd Uchl3 Camsap1 Vipr1 Kdm2a Pip4p2 Tmem268 Trim2 Picalm Rfx7 Plaat3 Gnmt Tnfsf13 Rangap1 Yars1 Sptssa Sulf2 Atg5 Zfand5 Thap12
Ncdn Mphosph10 LOC100911553 Mgst3 Palmd Osbpl9 Vegfc Mcoln1 Bltp2 Zscan5b Tomm7 Osgin1 DYNLT1A Pkp4 Rdh5 Surf6 Tmem160 Tmem38b Vipas39 Uqcc4 Cxxc5 Afmid Sav1 Pxmp2 Gpr137
Dkc1 Snapc4 St3gal3 Nfib LOC102553824 Trim8 Cirbp Eif3d Cyp27a1 Samd9l2 Dcaf8 Pum2 Slc43a1 Cmbl Rab24 Srrd Slc30a4 Angptl4 Rpl13a Srd5a1 Cald1 LOC100912151 Lamtor2 Cpd Acsm5
Osbpl1a Tmem126a Uri1 Chsy1 Acss3 Lysmd2 Nopchap1 Rftn1 Thyn1 Dzip3 LOC100911914 Pum1 Pde2a Dlg5 Magix Nit2 Aagab Timeless Plekha8 Dag1 Pstk Adgrl2 Smarcal1 Ddx39a Lrp12
